Organism: Homo sapiens
Source: Enrichr library LINCS L1000 Chem Pert Consensus Sigs
Set type: genes differentially expressed after treatment with a drug or compound
Resource: https://maayanlab.cloud/sigcom-lincs/#/Download

Up-regulated or higher (244):
ABCA2, ABCB1, ABL1, ACADVL, ACE2, ACP6, ACTN1, ADARB1, ADH1C, ADM, AKAP7, ALG13, AMACR, AMDHD2, AMPD3, ARAP2, AREG, ASMTL, ASNS, ATP6V1D, ATP8A1, AUTS2, BASP1, BAZ2B, BBS1,
BHLHE41, BNIP3, C1QTNF3, C2CD5, CALML4, CCDC22, CCNG2, CDH17, CDK2AP1, CDK5RAP3, CEACAM5, CEMIP, CENPU, CFTR, CHAC1, CHN2, CLCA1, CLDN3, CLIC3, CLNS1A, COG2, COMP, CPSF1, CTBP2, CUX1,
CYFIP2, DACH1, DCK, DDIT3, DDIT4, DENND4C, DEPTOR, DET1, DGAT1, DHCR7, DHRS11, DNAJC12, DSP, DUOX2, DUSP2, ECI2, EFNB2, EIF1AY, ELP1, ENO2, ENPP2, ERBB2, ETHE1, F12, FAP,
FBLN1, FIS1, FKBP11, GALNT1, GALNT12, GALNT7, GATA6, GATAD1, GJA1, GLUL, GMDS, GNAS, GPA33, GPI, GPR88, GRAMD4, GRIA2, GSAP, GUCY2C, HEPH, HMG20B, HMGCS2, IFITM1, IFITM2, IFITM3,
IGFBP6, IGLL1, IL1A, INHBA, INSM1, ISLR, ITGB4, ITGBL1, JCHAIN, JMJD6, KANK1, KBTBD11, KDM5D, KIAA0753, KLF5, KRT14, KRT20, KRT34, LETMD1, LGALS4, LGR5, LIMA1, LIPG, LPAR1, LRRC19,
LSS, MAGED1, MAN2C1, MAP2K2, MAP7, MARCKSL1, MED15, MED24, MEP1A, MFAP5, MICAL3, MMP12, MPI, MSRB2, MTA1, MUC5B, MXI1, MXRA7, MYO1D, MZB1, NARS2, NDUFV1, NEO1, NUPR1, NUSAP1,
OLFM4, P2RY14, P4HA1, PACSIN2, PAK1, PCK1, PCLAF, PENK, PER1, PFKP, PI3, PIGB, PIGR, PKIG, PKM, PLAGL1, PLEKHA5, PLXND1, PNKP, POLR1D, POMGNT1, POU2AF1, PRC1, PRR5L, PRR7,
PTP4A3, PTPRD, RABAC1, RCBTB1, REG1A, REG3A, REL, RERE, RGS2, RIPOR2, RPS4Y1, S100A14, SELENOP, SEMA3C, SETD5, SH3GLB2, SHMT2, SI, SIRT3, SLC25A1, SLC26A2, SLC26A3, SLC38A10, SLC46A3, SLC4A4,
SLC7A1, SLC7A5, SMAD7, SMURF1, SOX11, SOX9, SPAG1, SPATA20, SPG11, SPINK4, STC2, SUGCT, SV2C, SYBU, TAC1, TBC1D31, TBX3, TCN1, TFF1, TFF3, TIMP3, TLK2, TLR4, TNFRSF17, TPSAB1,
TPSB2, TRAF5, TSEN2, TSPAN8, UGT2A3, UGT2B17, USP18, VAMP1, VEGFA, VGLL4, VPS13B, WDR13, WDR7, XPNPEP1, XYLT1, ZC3H12A, ZFHX4, ZKSCAN1, ZNF518A

Down-regulated or lower (243):
PRNP, PTDSS1, CORO1C, SLC35F2, BAMBI, SGCE, DCUN1D1, AHR, EN1, TRIM24, RBP4, AQP1, PEG10, DYNLT1, CIAPIN1, PBX3, TDRD12, FGFR2, CPT1A, EIF3J, ILK, MSMB, WDR26, MBNL1, CDC42,
GNG11, SERPINA3, ADGRL2, PSMF1, SUSD5, TSPYL5, AZGP1, SDC2, CLU, IKZF1, IGF2BP3, RGCC, ANXA1, CAV2, MT1M, DNAJA3, MT2A, FZD10, FCN3, AP1M2, STAR, NFIB, C4BPA, GRAMD1C, MAGEA12,
PLK1, TMX4, EDNRA, MTFR1, FGA, FOLR1, MT1G, PPFIBP1, CD93, MT1H, LSM5, ARL6IP1, FGG, MARCO, CHRDL1, PLS3, C7, HSPA1A, PALMD, MPC1, FZD6, THAP11, CHP1, CRYM, GMPR,
WWC2, MGP, TFDP1, SERPINA6, CAST, CCNF, TNC, SET, TACSTD2, ORM1, IL6ST, CXCL14, TFAP2C, NOLC1, KRT23, KLK2, NTS, DLK1, MAGEA3, MAGEA1, MAGEA6, HERC5, CCK, SGK1, ADGRF5,
ACSL1, LAPTM4B, CDS2, BGN, LPL, DHRS2, MYL9, STOM, ROBO1, ADGRG6, MT1X, CD44, CPE, CYP4B1, HOPX, NID1, ICAM2, ALB, OSBPL9, PLAAT4, PTGER3, UBE2B, PNO1, CAB39, TOP1,
STXBP2, ENOPH1, TGIF2, TFPI2, TOR1A, RDX, CCN1, ACTG2, SFPQ, VWF, TCIM, DHX9, TCP1, FLRT3, MUC16, TPM4, ZDHHC14, PRKAR2B, NUP50, MAOB, THBD, SKP1, DEFB1, WWTR1, HHEX,
ODC1, FSD1, NAV2, DLD, CD40, HSPB8, SLCO3A1, TFPI, PDE4B, RBMS1, NNMT, NDNF, ACP5, RNF138, RRAS2, TMED5, ARHGAP29, CPB2, HSPA4, CAV1, GSTM3, SPART, NELL2, MDFIC, PKIA,
EMP2, LMCD1, SLC7A7, SCGB2A1, SFTPD, MT1HL1, ARPC5L, SFTPC, HEY1, FERMT2, HTRA1, SPARCL1, CNIH4, CLDN5, BST2, P3H2, SLPI, S100A10, FABP4, PLAC8, AKR1C2, C3, PEG3, ETF1, CLDN10,
CCL2, TDO2, SLC43A3, CFI, WNT5A, PLLP, EIF5A, F2RL1, VAMP8, DPYD, WTAP, ATP6V0B, CENPN, HAMP, SRPRB, AQP3, SLC39A8, HAL, MT1F, HSPA8, MGLL, ITIH5, MRPL18, CUL3, DIRAS3,
MCAM, MT1E, IL1R1, EGFL6, ACAA1, GRB14, COTL1, ABCB6, SNRPB2, NEFH, APOH, RASL11B, PPP1R13B, CDC50A, EFEMP1, PPP3CA, THBS1, TBPL1

Gene list: KU-C104491
